Set: CPC005 MCF7 24H-BRD-K31342827-10.0
Species: Homo sapiens
Database: Enrichr library LINCS L1000 Chem Pert
Set type: genes differentially expressed after treatment with a drug or compound
Resource: https://clue.io/

Up-regulated or higher (16):
BTF3P11, DSG2, CDC20, TATDN2, MAB21L1, AKR7A2, PDGFRL, XK, ITPR1, ELP4, TGM1, TGM2, ZNF492, YRDC, LDLRAP1, CACNA1D

Down-regulated or lower (12):
- ACOX1 (acyl-CoA oxidase 1)
- STAT5B (signal transducer and activator of transcription 5B)
- FTSJ1 (FtsJ RNA 2'-O-methyltransferase 1)
- FAM149B1 (family with sequence similarity 149 member B1)
- MFNG (MFNG O-fucosylpeptide 3-beta-N-acetylglucosaminyltransferase)
- SMNDC1 (survival motor neuron domain containing 1)
- GATA3 (GATA binding protein 3)
- FDFT1 (farnesyl-diphosphate farnesyltransferase 1)
- ATP6V1D (ATPase H+ transporting V1 subunit D)
- ASF1A (anti-silencing function 1A histone chaperone)
- NUSAP1 (nucleolar and spindle associated protein 1)
- TCERG1 (transcription elongation regulator 1)
